# LJP006 MDAMB231 24H-withaferin-a-1.11

Organism: Homo sapiens
Source: Enrichr library LINCS L1000 Chem Pert
Set type: genes differentially expressed after treatment with a drug or compound
Resource: https://clue.io/

Up-regulated or higher (34):
ACSL1, AKR1C1, AKR1C2, ANGPT1, CDK19, CEBPA, CHST2, CKS2, COL2A1, CRYAB, CXCL5, CXCL8, EGR1, EMC3, FTH1, GATA3, GPNMB, HEPH, HMOX1, HOXC6, HSPB8, IGF2BP3, IL1B, KRAS, NEFL,
NQO1, NTS, PCDH9, PPM1H, SCD, SLC6A8, SPINK1, SQSTM1, TFF1

Down-regulated or lower (33):
ARMCX2, ATP6V0E2, B4GALT5, CAST, CCNE2, CFLAR, CPE, CXCR4, DCK, DPYSL2, FAS, FHL1, FZD7, GSN, GSTM3, HLA-DQA1, IFITM2, IL17RB, LMO3, LRIG1, MCM3, MEIS1, MGP, NFKBIA, NPDC1,
PEG10, PLSCR4, SERPINE2, SOX9, SPRY1, TGM2, THBS1, TNFSF10
